# CPC009 PC3 24H-BRD-K23149109-10.0

Organism: Homo sapiens
Source: Enrichr library LINCS L1000 Chem Pert
Set type: genes differentially expressed after treatment with a drug or compound
Resource: https://clue.io/

Up-regulated or higher (19):
- ABI2 (abl interactor 2)
- ADCY2 (adenylate cyclase 2)
- ADH5 (alcohol dehydrogenase 5 (class III), chi polypeptide)
- APOE (apolipoprotein E)
- ASRGL1 (asparaginase and isoaspartyl peptidase 1)
- ATF1 (activating transcription factor 1)
- CCL17 (C-C motif chemokine ligand 17)
- CDH3 (cadherin 3)
- CTRB2 (chymotrypsinogen B2)
- ESR1 (estrogen receptor 1)
- GYS1 (glycogen synthase 1)
- HNRNPH3 (heterogeneous nuclear ribonucleoprotein H3)
- HTR5A (5-hydroxytryptamine receptor 5A)
- L1CAM (L1 cell adhesion molecule)
- L1TD1 (LINE1 type transposase domain containing 1)
- MVB12B (multivesicular body subunit 12B)
- OGT (O-linked N-acetylglucosamine (GlcNAc) transferase)
- PTK2B (protein tyrosine kinase 2 beta)
- SNCA (synuclein alpha)

Down-regulated or lower (17):
- TERF2IP (TERF2 interacting protein)
- ITGB3 (integrin subunit beta 3)
- PNLIPRP2 (pancreatic lipase related protein 2 (gene/pseudogene))
- G6PC2 (glucose-6-phosphatase catalytic subunit 2)
- ADRB3 (adrenoceptor beta 3)
- NCK2 (NCK adaptor protein 2)
- PMP22 (peripheral myelin protein 22)
- PMPCA (peptidase, mitochondrial processing subunit alpha)
- ST3GAL6 (ST3 beta-galactoside alpha-2,3-sialyltransferase 6)
- SLC1A4 (solute carrier family 1 member 4)
- EPS8 (EGFR pathway substrate 8, signaling adaptor)
- ASGR2 (asialoglycoprotein receptor 2)
- NPBWR2 (neuropeptides B and W receptor 2)
- RARB (retinoic acid receptor beta)
- ERBB3 (erb-b2 receptor tyrosine kinase 3)
- NR2F6 (nuclear receptor subfamily 2 group F member 6)
- GNPAT (glyceronephosphate O-acyltransferase)
